Organism: Homo sapiens
Source: Harmonizome dataset CMAP Signatures of Differentially Expressed Genes for Small Molecules
Set type: small molecule perturbation
Association: gene-small molecule associations by differential expression of gene following small molecule perturbation
Measurement: gene expression by microarray

Increased expression (97):
- AHI1 (Abelson helper integration site 1)
- DAG1 (dystroglycan 1)
- BMP4 (bone morphogenetic protein 4)
- SUMO1 (small ubiquitin like modifier 1)
- ZNF34 (zinc finger protein 34)
- NEK9 (NIMA related kinase 9)
- ERN1 (endoplasmic reticulum to nucleus signaling 1)
- KLF9 (KLF transcription factor 9)
- MTCP1 (mature T cell proliferation 1)
- PATZ1 (POZ/BTB and AT hook containing zinc finger 1)
- DMC1 (DNA meiotic recombinase 1)
- GSTP1 (glutathione S-transferase pi 1)
- ACVR1B (activin A receptor type 1B)
- LPIN2 (lipin 2)
- BTD (biotinidase)
- PDK2 (pyruvate dehydrogenase kinase 2)
- EHMT2 (euchromatic histone lysine methyltransferase 2)
- GLYR1 (glyoxylate reductase 1 homolog)
- UBE3B (ubiquitin protein ligase E3B)
- KMT5A (lysine methyltransferase 5A)
- RNMT (RNA guanine-7 methyltransferase)
- ROBO1 (roundabout guidance receptor 1)
- IRS2 (insulin receptor substrate 2)
- TRA (T cell receptor alpha locus)
- HMOX1 (heme oxygenase 1)
- MFAP3L (microfibril associated protein 3 like)
- PIK3R2 (phosphoinositide-3-kinase regulatory subunit 2)
- MAP2K2 (mitogen-activated protein kinase kinase 2)
- QKI (QKI, KH domain containing RNA binding)
- PPT2 (palmitoyl-protein thioesterase 2)
- HLA-DPA1 (major histocompatibility complex, class II, DP alpha 1)
- GREB1 (growth regulating estrogen receptor binding 1)
- STK4 (serine/threonine kinase 4)
- OVOL1 (ovo like transcriptional repressor 1)
- PDE3B (phosphodiesterase 3B)
- SFXN3 (sideroflexin 3)
- TRAM2 (translocation associated membrane protein 2)
- B3GNT3 (UDP-GlcNAc:betaGal beta-1,3-N-acetylglucosaminyltransferase 3)
- EML3 (EMAP like 3)
- ZNF701 (zinc finger protein 701)
- CDC42EP4 (CDC42 effector protein 4)
- RCAN1 (regulator of calcineurin 1)
- ZNF117 (zinc finger protein 117)
- NCOA2 (nuclear receptor coactivator 2)
- ADGRG2 (adhesion G protein-coupled receptor G2)
- TSPAN1 (tetraspanin 1)
- SMTN (smoothelin)
- HLA-B (major histocompatibility complex, class I, B)
- FOXI1 (forkhead box I1)
- CHMP6 (charged multivesicular body protein 6)
- PLCB3 (phospholipase C beta 3)
- ANGEL2 (angel homolog 2)
- IGHM (immunoglobulin heavy constant mu)
- CHRNB2 (cholinergic receptor nicotinic beta 2 subunit)
- ATF7 (activating transcription factor 7)
- NKX2-5 (NK2 homeobox 5)
- ZFP36L1 (ZFP36 like 1 zinc finger CCCH-type)
- AGPAT3 (1-acylglycerol-3-phosphate O-acyltransferase 3)
- PCDHB3 (protocadherin beta 3)
- SLC25A44 (solute carrier family 25 member 44)
- SARM1 (sterile alpha and TIR motif containing 1)
- MANBA (mannosidase beta)
- GAS2 (growth arrest specific 2)
- FGB (fibrinogen beta chain)
- VAC14 (VAC14 component of PIKFYVE complex)
- KCNN4 (potassium calcium-activated channel subfamily N member 4)
- SRSF8 (serine and arginine rich splicing factor 8)
- PDCD4 (programmed cell death 4)
- ATP6V1G2 (ATPase H+ transporting V1 subunit G2)
- DUSP4 (dual specificity phosphatase 4)
- KAT8 (lysine acetyltransferase 8)
- RPGR (retinitis pigmentosa GTPase regulator)
- APP (amyloid beta precursor protein)
- CLCN6 (Cl-/H+ antiporter 6)
- IQCE (IQ motif containing E)
- PRB1 (proline rich protein BstNI subfamily 1)
- NPFFR1 (neuropeptide FF receptor 1)
- TAFAZZIN (tafazzin, phospholipid-lysophospholipid transacylase)
- PDP1 (pyruvate dehydrogenase phosphatase catalytic subunit 1)
- A4GALT (alpha 1,4-galactosyltransferase (P1PK blood group))
- GPR107 (G protein-coupled receptor 107)
- GSTCD (glutathione S-transferase C-terminal domain containing)
- SKA1 (spindle and kinetochore associated complex subunit 1)
- CPD (carboxypeptidase D)
- ZNF329 (zinc finger protein 329)
- ZMYND8 (zinc finger MYND-type containing 8)
- PIM1 (Pim-1 proto-oncogene, serine/threonine kinase)
- UTRN (utrophin)
- GDPD5 (glycerophosphodiester phosphodiesterase domain containing 5)
- KCNJ3 (potassium inwardly rectifying channel subfamily J member 3)
- HAUS6 (HAUS augmin like complex subunit 6)
- SENP6 (SUMO specific peptidase 6)
- GRIK5 (glutamate ionotropic receptor kainate type subunit 5)
- RASAL2 (RAS protein activator like 2)
- PCDHGA3 (protocadherin gamma subfamily A, 3)
- CAPN10 (calpain 10)
- CDK9 (cyclin dependent kinase 9)

Decreased expression (95):
- ACTL8 (actin like 8)
- ALAS1 (5'-aminolevulinate synthase 1)
- ANKRD40 (ankyrin repeat domain 40)
- ANXA2P3 (annexin A2 pseudogene 3)
- ARHGEF26 (Rho guanine nucleotide exchange factor 26)
- AXIN1 (axin 1)
- BAHD1 (bromo adjacent homology domain containing 1)
- C1orf115 (chromosome 1 open reading frame 115)
- CCDC88C (coiled-coil and HOOK domain protein 88C)
- CDKL3 (cyclin dependent kinase like 3)
- CHST11 (carbohydrate sulfotransferase 11)
- CNNM4 (cyclin and CBS domain divalent metal cation transport mediator 4)
- CPPED1 (calcineurin like phosphoesterase domain containing 1)
- CROT (carnitine O-octanoyltransferase)
- DEAF1 (DEAF1 transcription factor)
- DECR2 (2,4-dienoyl-CoA reductase 2)
- DGCR11 (DiGeorge syndrome critical region gene 11)
- DSPP (dentin sialophosphoprotein)
- ERN2 (endoplasmic reticulum to nucleus signaling 2)
- ETAA1 (ETAA1 activator of ATR kinase)
- EVPL (envoplakin)
- FAM114A2 (family with sequence similarity 114 member A2)
- FAM30A (family with sequence similarity 30 member A)
- FBXW12 (F-box and WD repeat domain containing 12)
- FKBP10 (FKBP prolyl isomerase 10)
- FKBP14 (FKBP prolyl isomerase 14)
- FPGS (folylpolyglutamate synthase)
- GID4 (GID complex subunit 4 homolog)
- GLS2 (glutaminase 2)
- GNG4 (G protein subunit gamma 4)
- GNL3LP1 (G protein nucleolar 3 like pseudogene 1)
- GOLGA8B (golgin A8 family member B)
- GTF2H2B (general transcription factor IIH subunit 2B (pseudogene))
- H1-3 (H1.3 linker histone, cluster member)
- H2AC17 (H2A clustered histone 17)
- H2BC4 (H2B clustered histone 4)
- HOXC13 (homeobox C13)
- IGSF1 (immunoglobulin superfamily member 1)
- IMPACT (impact RWD domain protein)
- INO80D (INO80 complex subunit D)
- IPPK (inositol-pentakisphosphate 2-kinase)
- IRAK4 (interleukin 1 receptor associated kinase 4)
- KCNMB3 (potassium calcium-activated channel subfamily M regulatory beta subunit 3)
- KDM5C (lysine demethylase 5C)
- KRI1 (KRI1 homolog)
- LAMA3 (laminin subunit alpha 3)
- LGALS3BP (galectin 3 binding protein)
- MAFB (MAF bZIP transcription factor B)
- MAPK3 (mitogen-activated protein kinase 3)
- MRPL44 (mitochondrial ribosomal protein L44)
- MSANTD2 (Myb/SANT DNA binding domain containing 2)
- MT1H (metallothionein 1H)
- MTNAP1 (mitochondrial nucleoid associated protein 1)
- NOL6 (nucleolar protein 6)
- NPIPB15 (nuclear pore complex interacting protein family member B15)
- OGFOD1 (2-oxoglutarate and iron dependent oxygenase domain containing 1)
- OLFML3 (olfactomedin like 3)
- P3H1 (prolyl 3-hydroxylase 1)
- PARP4 (poly(ADP-ribose) polymerase family member 4)
- PDGFRL (platelet derived growth factor receptor like)
- PGGT1B (protein geranylgeranyltransferase type I subunit beta)
- PHACTR4 (phosphatase and actin regulator 4)
- PHLDA3 (pleckstrin homology like domain family A member 3)
- PHLPP1 (PH domain and leucine rich repeat protein phosphatase 1)
- PPAN (peter pan homolog)
- PYCR3 (pyrroline-5-carboxylate reductase 3)
- QTRT1 (queuine tRNA-ribosyltransferase catalytic subunit 1)
- R3HCC1L (R3H domain and coiled-coil containing 1 like)
- RBBP5 (RB binding protein 5, histone lysine methyltransferase complex subunit)
- RBM38 (RNA binding motif protein 38)
- RHBDF2 (rhomboid 5 homolog 2)
- RIPK1 (receptor interacting serine/threonine kinase 1)
- SIDT1 (SID1 transmembrane family member 1)
- SIGIRR (single Ig and TIR domain containing)
- SIRT6 (sirtuin 6)
- SLC68A1 (solute carrier family 68 member 1)
- SMA4
- SMR3A (submaxillary gland androgen regulated protein 3A)
- SPHK1 (sphingosine kinase 1)
- SULT2B1 (sulfotransferase family 2B member 1)
- TDRD1 (tudor domain containing 1)
- TFRC (transferrin receptor)
- THNSL1 (threonine synthase like 1)
- TOP6BL (TOP6B like initiator of meiotic double strand breaks)
- TRAPPC2 (trafficking protein particle complex subunit 2)
- TTC23 (tetratricopeptide repeat domain 23)
- UBXN6 (UBX domain protein 6)
- WLS (Wnt ligand secretion mediator)
- XAB2 (XPA binding protein 2)
- ZBTB3 (zinc finger and BTB domain containing 3)
- ZDHHC14 (zDHHC palmitoyltransferase 14)
- ZNF205 (zinc finger protein 205)
- ZNF442 (zinc finger protein 442)
- ZNF669 (zinc finger protein 669)
- ZNF770 (zinc finger protein 770)

Gene set: quinidine-6267
